CRCGN014_HEPG2_3H:D14
Homo sapiens, Harmonizome dataset Carcinogenome Chemical Perturbation Carcinogenicity Signatures

UnTrt perturbation at 3 h in HEPG2 (Carcinogenome)

Set type: small molecule perturbation
Association: gene-small molecule perturbation associations by differential expression of gene following small molecule perturbation
Measurement: gene expression by L1000 assay

Increased expression (32):
INPP4B, JADE2, ADGRE5, RPL39L, PEX11A, SNAP25, ABCC5, SLC27A3, PPARG, CLPX, MOK, PLSCR1, LSR, C5, CCP110, DYRK3, CCNF, KIF14, EVL, CHN1, PCDHB11, H2BC12, DIPK1A, NOSIP, COPS7A,
SAA2, GATA2, PSMB8, LBR, ZC3H7A, EIF5A2, NXPE3

Decreased expression (25):
CCNB2, LDHD, VAT1, YME1L1, IARS2, TRIB3, SLC7A5, DNTTIP2, CTSD, ATP6V1D, TLCD3A, PARP2, IFRD2, NVL, GNAS, TLE1, NRIP1, OXA1L, ST6GALNAC2, MAP4K4, UBE3C, RALA, DNAJC15, ZNF185, OSGIN1
